Gene list: BRD-K60070073_-666_HEPG2_6.0_h_10.0_um
Species: Homo sapiens
Database: Harmonizome dataset LINCS L1000 CMAP Signatures of Differentially Expressed Genes for Small Molecules
Set type: small molecule perturbation
Association: gene-small molecule associations by differential expression of gene following small molecule perturbation
Measurement: gene expression by L1000 assay

Increased expression (71):
- NR4A2 (nuclear receptor subfamily 4 group A member 2)
- FTH1 (ferritin heavy chain 1)
- NCK1 (NCK adaptor protein 1)
- IGL (immunoglobulin lambda locus)
- SFRP1 (secreted frizzled related protein 1)
- NQO1 (NAD(P)H quinone dehydrogenase 1)
- IL15 (interleukin 15)
- IGLV1-40 (immunoglobulin lambda variable 1-40)
- EPHX1 (epoxide hydrolase 1)
- FGF13 (fibroblast growth factor 13)
- AKR1C2 (aldo-keto reductase family 1 member C2)
- CCL5 (C-C motif chemokine ligand 5)
- HLA-DQA1 (major histocompatibility complex, class II, DQ alpha 1)
- ELANE (elastase, neutrophil expressed)
- AKR1C1 (aldo-keto reductase family 1 member C1)
- IGKV3-20 (immunoglobulin kappa variable 3-20)
- KYNU (kynureninase)
- CA1 (carbonic anhydrase 1)
- ABHD4 (abhydrolase domain containing 4, N-acyl phospholipase B)
- AKR1B1 (aldo-keto reductase family 1 member B)
- SPRR3 (small proline rich protein 3)
- IGLV2-23 (immunoglobulin lambda variable 2-23)
- JCHAIN (joining chain of multimeric IgA and IgM)
- IGFBP5 (insulin like growth factor binding protein 5)
- MNDA (myeloid cell nuclear differentiation antigen)
- WNT5A (Wnt family member 5A)
- WARS1 (tryptophanyl-tRNA synthetase 1)
- AKR1C3 (aldo-keto reductase family 1 member C3)
- SIK1 (salt inducible kinase 1)
- CHST2 (carbohydrate sulfotransferase 2)
- CSTA (cystatin A)
- STAR (steroidogenic acute regulatory protein)
- CD2 (CD2 molecule)
- CCDC92 (coiled-coil domain containing 92)
- BTG1 (BTG anti-proliferation factor 1)
- BLVRB (biliverdin reductase B)
- IGKC (immunoglobulin kappa constant)
- SLC2A3 (solute carrier family 2 member 3)
- CD74 (CD74 molecule)
- HMOX1 (heme oxygenase 1)
- S100A9 (S100 calcium binding protein A9)
- 1060P11.3
- S100P (S100 calcium binding protein P)
- IGKV1-5 (immunoglobulin kappa variable 1-5)
- TCN1 (transcobalamin 1)
- TMEM47 (transmembrane protein 47)
- MARS1 (methionyl-tRNA synthetase 1)
- IGHM (immunoglobulin heavy constant mu)
- LTF (lactotransferrin)
- GUSBP11 (GUSB pseudogene 11)
- KRT13 (keratin 13)
- IGKV4-1 (immunoglobulin kappa variable 4-1)
- TRIM2 (tripartite motif containing 2)
- HSPA1A (heat shock protein family A (Hsp70) member 1A)
- SLC7A11 (solute carrier family 7 member 11)
- CYP1B1 (cytochrome P450 family 1 subfamily B member 1)
- IDO1 (indoleamine 2,3-dioxygenase 1)
- HERPUD1 (homocysteine inducible ER protein with ubiquitin like domain 1)
- IGLV3-19 (immunoglobulin lambda variable 3-19)
- IGLJ3 (immunoglobulin lambda joining 3)
- VLDLR (very low density lipoprotein receptor)
- SLAMF7 (SLAM family member 7)
- IGLL3P (immunoglobulin lambda like polypeptide 3, pseudogene)
- TRBC1 (T cell receptor beta constant 1)
- CXCL9 (C-X-C motif chemokine ligand 9)
- IGHD (immunoglobulin heavy constant delta)
- NGRN (neugrin, neurite outgrowth associated)
- S100A12 (S100 calcium binding protein A12)
- KLF4 (KLF transcription factor 4)
- TPD52L1 (TPD52 like 1)
- ADA2 (adenosine deaminase 2)

Decreased expression (23):
- ADGRG2 (adhesion G protein-coupled receptor G2)
- ALCAM (activated leukocyte cell adhesion molecule)
- ATP5F1E (ATP synthase F1 subunit epsilon)
- CD24 (CD24 molecule)
- F2R (coagulation factor II thrombin receptor)
- FHL1 (four and a half LIM domains 1)
- FSTL1 (follistatin like 1)
- GPSM2 (G protein signaling modulator 2)
- HMGCS1 (3-hydroxy-3-methylglutaryl-CoA synthase 1)
- IL1RAP (interleukin 1 receptor accessory protein)
- LAPTM4B (lysosomal protein transmembrane 4 beta)
- LGALS1 (galectin 1)
- LRRFIP1 (LRR binding FLII interacting protein 1)
- LSM5 (LSM5 homolog, U6 small nuclear RNA and mRNA degradation associated)
- MT1E (metallothionein 1E)
- MYCBP (MYC binding protein)
- NFIB (nuclear factor I B)
- NSG1 (neuronal vesicle trafficking associated 1)
- PNMA2 (PNMA family member 2)
- PRR7 (proline rich 7, synaptic)
- RBP4 (retinol binding protein 4)
- TYRP1 (tyrosinase related protein 1)
- VDAC1 (voltage dependent anion channel 1)
